# FYN knockdown 96h HEPG2

Organism: Homo sapiens
Source: Enrichr library L1000 Kinase and GPCR Perturbations
Set type: genes differentially expressed after knockdown, knockout, mutation or overexpression of the named gene
Resource: https://clue.io/

Up-regulated or higher (300):
ABL2, ABRAXAS2, ACOT11, ACR, ACTL7A, ACTR2, ADAMTSL2, AFDN, ALK, ALLC, ANKRD10, ANKRD26, AQR, ASAP1-IT1, ASIC3, ASIP, ATG12, ATG3, ATP6V0A1, BAIAP3, BAZ2A, BAZ2B, BCL2, BIN3-IT1, BPTF,
BRWD1, BTN1A1, BTRC, CACTIN, CAMTA2, CATSPERG, CBLB, CCDC102B, CCDC28B, CCDC33, CCDC82, CCIN, CCT5, CCT8, CDC14A, CDK13, CDK2, CDKN2A-AS1, CENPE, CEP135, CEP152, CEP350, CFDP1, CHRNB3, CHRNE,
CLTCL1, CMKLR2, CNNM2, CNOT2, COL19A1, COQ7, CRHR1, CRYBA4, CRYGB, CSF3, CSPP1, CYLC1, DCAF4, DHX34, DICER1, DNAH3, DNAJA4, DNM2, DOC2A, DOCK6, DPY19L1P1, DRC11, DRD2, DRD4, DYM,
DYRK1A, DYRK1B, ECE1, ECSIT, EDA, EDN3, EDRF1, EED, ELAC2, ETV2, FAM153A, FLJ11710, FMO6P, FN3K, FRAS1, FRMD1, FRMD4A, FUBP1, GADD45B, GCNT4, GFM1, GFRA3, GLI2, GNAI1, GNL3LP1,
GP5, GPR157, GPR176, GPR25, GPR3, GPR4, GPR75, GRIK3, GTF3C2, GUCA1A, H2AC15, H2AC16, H2BC11, H4C7, HADHB, HCG4B, HIF1A, HPS1, HR44, HS6ST1, HSD17B3, HUNK, IGHMBP2, IGHV5-78, IKZF4,
IL19, IL23A, ILF3, IST1, ITSN2, KATNIP, KBTBD2, KCNJ9, KCTD13, KHDRBS1, KIAA1661, KIF16B, KIF24, KMT2D, KNL1, KNOP1, KRT19P2, KRT84, L3MBTL1, LAMP1, LARP7, LAT2, LATS1, LCOR, LDLR,
LFNG, LGALS13, LHX3, LOC100127886, LOC145678, LOC729164, LRRC8E, MAPK8, MATR3, MAU2, MBTPS1, MC2R, MEF2D, MFSD11, MICOS10P1, MIER2, MLLT10, MROH9, MRPL41, MSI1, MTNR1A, MTNR1B, MTOR, MYB, MYCT1,
MYH15, N4BP1, N4BP2L2-IT2, N4BP3, NCOR2, NEIL1, NFKB2, NHLH1, NHLRC2, NIN, NIPBL, NOVA2, NOX5, NPFF, NPFFR1, NPVF, NR1H2, NR5A1, NYX, OPN1SW, OPRL1, OR3A2, OR3A3, OR7A17, OSBPL7,
PABPC1, PAK1, PAX8, PBRM1, PBXIP1, PCDH11Y, PCDHA3, PCDHGA8, PCDHGC3, PDCD6, PDPN, PFKFB2, PGF, PHF20L1, PHF8, PIBF1, PIK3R4, PINK1, PLIN2, PMCHL1, PPP4R2, PPRC1, PRDM2, PRKCG, PRLR,
PRPS1L1, PRX, PRY, PSG9, PSORS1C1, RAB3GAP2, RARB, RBM26, REXO4, RNF122, RPA4, RPAIN, RPS28, RPS2P45, RRN3P1, S1PR2, SCN11A, SELL, SEMA6B, SEMA7A, SERPINB10, SH3PXD2A, SIRT6, SLC24A1, SLC24A2,
SLC5A5, SLC6A2, SMG6, SMIM2, SNORA21, SOCS1, SOX15, SOX30, SP3P, SPATA6L, SRF, STAG3L1, STAMBPL1, SUZ12P1, TAF4B, TAF5, TAGLN3, TAOK2, TBC1D22B, TBX2, TCF20, TCF25, TDG, TFAP2C, TFCP2,
TMC7, TMPRSS5, TNPO2, TRA2A, TRAF2, TRIP6, TRMO, TRPM3, TSC1, TTLL5, UBE2W, UBXN1, USP49, USP53, WAC, WRNIP1, YY1, ZBTB7A, ZC3H11A, ZC3H7B, ZNF154, ZNF460, ZNF493, ZNF701, ZNF821

Down-regulated or lower (300):
ABCD1, ABI2, ACADS, ACO1, ADCK2, ADCY10, AFF3, AKAP5, ANKEF1, ANKS1B, AOC4P, AP4S1, APEX1, APOOL, ARMC7, ARR3, ARSF, ASB7, ASMTL-AS1, ATP8B2, ATXN7L1, AVPR1B, B3GAT1, BCL9, BLZF1,
BTNL2, C22orf31, C22orf46P, CAPN11, CASP10, CASR, CBX2, CCDC106, CCDC134, CCDC85C, CCDC87, CD160, CD2, CD248, CD84, CELA3A, CENPS, CFAP70, CHRNG, CHST8, CLCC1, CLCN1, CLCN4, CLN6, CLPS,
CNGB3, COPS2, COPS8, CPA2, CPLX2, CREG1, CRTAP, CTDSPL, CTNNA3, CYP2U1, DAB1, DELEC1, DHX57, DKFZP434A062, DLX4, DNAH2, DNAJC28, DOCK5, DPAGT1, DTWD1, DUS2, EEF2KMT, EFCAB6, EMC1, EMILIN2,
ENOPH1, ERAP2, FAH, FAM131B, FASLG, FBXO24, FGF6, FH, FILIP1L, FKBP15, FNTB, FRS3, FYN, GAPDH, GDF15, GDNF, GEMIN7, GLP1R, GNRH2, GORASP2, GP6, GRIN2B, GRIN2C, GRM1, GSTT4,
GTF2A1, GTF2F2, GVINP1, H2AP, H2BC15, HAUS7, HEMK1, HFE, HLA-DMA, HNF1A, HNF1B, HNF4A, HOXB9, HOXC6, HOXD13, HUWE1, IFNA6, IFNB1, IGF2R, IGHG1, IKBKG, INKA2, IRS4, ITPK1, IVD,
KDM4C, KEAP1, KIF25-AS1, KIR2DL1, KLHL1, KLHL22, KLRD1, LHX1, LILRA1, LILRA3, LIMD1, LINC00474, LMAN1L, LOC100129648, LOC100131298, LOC100507164, LOXL3, LPAL2, MAL, MANEA, MAP3K12, MAPKAPK5-AS1, MBTPS2, MGAT1, MGAT5,
MLL4, MMACHC, MOCS2, MPL, MRAS, MRPS11, MRPS18C, MSH3, MSH6, MTMR8, MXD3, MYEF2, MYOM2, NAGA, NCR1, NCS1, NDUFA9, NENF, NEURL1, NF2, NKX2-8, NPAS1, NPY2R, NSL1, NUBP2,
NUP210, OPRM1, OR10C1, OR2B6, OXA1L, P2RX2, PACC1, PCBD1, PCSK5, PCSK7, PCYT1A, PEX19, PFKFB1, PFKFB4, PGRMC1, PHLDB1, PIGO, PIP5K1A, PIWIL2, PKD2L1, PKNOX1, PLSCR1, POLR2L, PPP2R5D, PRKG2,
PRKN, PSEN2, PSG7, PSMA1, PSMB5, PSMC6, PSMD2, PTPRJ, RBBP9, RBPJL, RDH8, RECQL5, REG1CP, RFX2, RFX3, RGR, RGS11, RHBDD3, RHEB, RHO, RIF1, RNF216, RNF31, RPL10, RPL24,
RPL30, RPL39, RPL41, RPL7A, RPL9, RPS10, RPS13, RPS18, RPS19, RPS23, RPS29, RPS3A, RPS4X, RPSA, RSPH6A, RUVBL1, SAMD4A, SBF1, SCTR, SDK2, SGK2, SHBG, SIGLEC7, SIGMAR1, SIRT5,
SLC25A22, SLC2A4, SLC49A3, SLC66A1, SLC6A11, SMAD5-AS1, SMOX, SQSTM1, SSX7, ST3GAL4, ST8SIA2, STAB2, STAM2, STRN, SYN3, TAFAZZIN, TAS2R4, TBC1D29P, TBL2, TCP11L1, TEX13B, THAP3, THPO, TMCO1, TMEM238L,
TMLHE, TNNI3K, TPT1, TRIM25, TRIM48, TRPC7, TTLL3, UCP3, UNC13A, VPS39, VPS45, XKR8, XYLB, YY2, ZBTB14, ZFPL1, ZFX, ZFYVE9, ZIC4, ZMAT5, ZNF280B, ZNF384, ZNF391, ZNF79, ZSWIM1
